# Ro-04-5595

Organism: Homo sapiens
Source: Enrichr library LINCS L1000 Chem Pert Consensus Sigs
Set type: genes differentially expressed after treatment with a drug or compound
Resource: https://maayanlab.cloud/sigcom-lincs/#/Download

Up-regulated or higher (248):
ST6GALNAC5 MCOLN1 HBB ZNF512B CTSE BST2 ADARB1 GPRC5B SERPINB5 STAB1 BBOX1 ABCC6 TIMP3 HMGCS1 PSMD10 HNRNPA0 PER3 NR2F1 GAS1 NPTX2 MSLN CTNND1 CD93 RIN2 ANPEP
PDGFC DMBT1 SDC4 S100A8 CEACAM5 CCDC47 CA2 MBD2 CXCL14 LYPD1 SFXN3 SIX1 TRHDE OBSL1 LEPROTL1 SRSF5 F8 SLPI IMPA2 SUSD4 MSMO1 TLR4 NPTXR LPL TMPRSS3
ACAT1 GNE DLST CHD3 UNC119B RRS1 CRISP3 RAD23B GNAQ MFGE8 U2AF1 DGKA PPP2R5E PDLIM7 IFI44L PLPBP PIN4 USP18 GATAD2A DAP ARHGAP17 EXPH5 G6PD NMU CD55
TPSB2 LYZ CCNA1 VPS28 INSM1 SOX11 BCOR PCK1 CORO2A BHMT RSAD2 PTGER2 COL7A1 GRN SPARC SLCO3A1 ADNP2 PKM MST1 NPR3 CLSTN2 MUC5B AOC1 FILIP1L S100A2
SDC1 CXCL10 DLD TGFB1 IFI44 SQLE TRIM14 SLC17A3 DGAT1 GPAA1 SCGB1A1 DAPK1 CXCL11 SLC37A4 PTPN13 MUC16 PLEKHM1 ASS1 HSF1 TRAPPC3 PEG10 ACACB AKT3 INHBA IDO1
TRIB2 PRKCI CHGB RASA4 FUS ERBB4 JCHAIN DKK3 CEACAM6 PDZD2 FMR1 FGFBP1 SURF1 GNAS NRGN HSD11B2 SFTPB JADE2 FLNA SFTPD AMIGO2 PLXNA2 FRY MSL1 DAB2
CFTR FCN1 C5AR1 SERPINA1 NLRP2 FBP1 AQP3 PBLD GALNT6 PAN2 SLC34A2 CYB5A EHHADH VPS4B LPCAT1 MAFB FOLR1 TNS3 LMNB1 BAX RPS4Y1 INPPL1 INAVA HNMT WDR7
MN1 KDM5D LY6E SMAD7 PDZK1IP1 SAMD9 TPSAB1 PDLIM2 GSTA1 FAM13A PXMP2 CES2 UBR7 FLRT3 DPYSL3 BCAT1 SCNN1A TBC1D2B PNMA2 IGFBP2 ARRB2 IFIT1 IRS2 GREM1 OLR1
CP THBS1 WT1 PELI2 FXYD2 S100A9 DHRS2 IVNS1ABP SLC3A1 SIGLEC1 APBB2 DIAPH1 SPRR1B MGAM ZCCHC14 SRBD1 LRRC17 TSPAN12 SLC6A3 SFTPA2 FBXO11 UTP3 IL7R IGFBP5 DNAJA3
MEIS1 EPYC TNFSF10 LAMP3 KCNS3 BTN3A3 TAF15 SMPDL3A COL10A1 TOX3 SPCS3 XYLT1 LMO3 S100A14 ERBB2 CCNI CDH6 C2CD5 TENT5A PODXL KLK1 SCGN LPAR6

Down-regulated or lower (249):
CSGALNACT1, ABCA8, NUP85, TGFBR2, HOMER1, STEAP1, MFAP3L, MMP3, PLOD2, COPS2, ANXA3, IFT25, DDIT3, PMF1, GPM6B, SRGN, COLGALT2, TG, CDKN1C, BIN1, PERP, APOD, ELOVL5, ARG1, AKAP12,
PAGE4, CFHR2, NPIPB3, RGS2, PTX3, HSD17B11, PDZD8, BUD31, ZBTB38, APOC2, PRAME, PLP1, ENTPD1, CTBP2, ABL1, RRP12, SCGB2A1, BIRC3, CDK2AP2, EIF5, MSX1, HSPA2, CYB5R1, UGDH, AZGP1,
PSMD13, SAT1, IRF6, CLDND1, PDGFRA, PIR, MFAP2, LYRM4, ADAMTS1, RASSF2, KLK6, TPST2, MYO1B, EGR1, XCL1, ARPP19, FOSL1, CFH, TPD52L1, IFRD1, EPHA3, WASHC4, IKZF1, VIM, PLIN2,
PTGDS, CERS2, ARL4A, CCT3, COL3A1, F2RL1, MCUB, CRIP1, SLC26A4, HTATIP2, NFKBIA, TSPAN5, WTAP, TF, SEMA6A, DAP3, CHPT1, S100P, SLC7A11, RPL10, S100A11, CCNB1, QPCT, GNG12, IER5,
SDHAF3, MME, BACH2, LHPP, NPAS2, CPM, PPP1R16B, SPOCK1, MAP6D1, MYO5C, CEP170, ORM1, CCDC86, TCN1, KDM6A, MYBPC1, UGCG, ZDHHC17, IPO13, CDKN1A, PLPP2, PSMB1, KRT19, CCL20, LPAR1,
GTF2H5, RELB, SELENOF, SRPX2, LAMC1, COG2, TTC39A, MZT2A, F12, CYBA, TMEM123, CKS2, PDIA6, DDIT4, FA2H, CDC42, BID, SLC5A6, RHOF, FUCA1, PMP2, DYNC1I1, MMP12, CXCL5, PHLDA2,
DEFB4A, VEGFA, RRP8, HAL, PHIP, PAMR1, ENPP2, SHTN1, HHEX, WSB2, MRPL9, MSMB, WWTR1, MT3, VNN1, SLC11A2, PSAT1, JPT1, SQSTM1, GLA, ATP1A2, ALDH1A2, SUMO4, GLRX3, RRAS2,
ISG20, ASRGL1, GPR37, DYNC1H1, CTSK, CYP1B1, SPRY2, ZZZ3, PAK1IP1, MYOF, BCAS1, ANK2, RHOB, RIOX2, OPHN1, FABP5, TPD52, NMB, DCN, GBE1, SCUBE2, MRPS30, CHI3L2, PLAAT3, HSPA6,
MLPH, CXCL6, SOX10, SERPINB6, SERPINF1, STMN2, PON2, CSRP1, FTH1, ELOVL2, BAG2, DIO1, S100B, GDF15, GULP1, PDE4B, GNG7, P2RY14, CCNL1, PWP1, CAPZA1, PDE4D, CXCL8, ATG3, PIP4K2A,
CTNNB1, CXCL1, SERPINA3, HEBP2, TMC6, RNASET2, RND3, NKG7, SCGB1D2, SORD, NAMPT, BCHE, SOD2, UBE2A, SRPX, SYNGR2, NOTCH2NLA, BCL2A1, IL6, GNLY, CTH, NAV3, MAG, SPON2
